Gene list: CPC019 PC3 24H-BRD-K37043259-10.0
Species: Homo sapiens
Database: Enrichr library LINCS L1000 Chem Pert
Set type: genes differentially expressed after treatment with a drug or compound
Resource: https://clue.io/

Up-regulated or higher (45):
ABCC8, ADD3, AKAP13, AP1S1, APEH, APOE, ATF1, AURKA, BLM, CACNA1D, CACNB2, CAPN9, CCDC144A, CLDN7, CTRB2, DEFB1, DLEC1, GTPBP8, HIC2, HNRNPH3, IDH3A, IGF1R, ITGB3, KCNAB1, KCTD14,
KRT84, MGRN1, MRPL15, NOS3, NPAS2, NR2F6, NRTN, P2RY2, PIN1P1, PMPCA, PNLIPRP2, PRKCI, RBCK1, SRCAP, ST3GAL6, TALDO1, TANC2, TCP11L1, VPS26C, YME1L1

Down-regulated or lower (11):
BMP1, BMP7, STAT5B, CR2, FBN1, ASGR2, CNOT4, ATP2B2, APOC4, BRCA2, ATP6V0A2
